ARID4A
Homo sapiens, Harmonizome dataset LINCS L1000 CMAP CRISPR Knockout Consensus Signatures

AT rich interactive domain 4A (RBP1-like). The protein encoded by this gene is a ubiquitously expressed nuclear protein. It binds directly, with several other proteins, to retinoblastoma protein (pRB) which regulates cell proliferation. pRB represses transcription by recruiting the encoded protein. This protein, in turn, serves as a bridging molecule to recruit HDACs and, in addition, provides a second HDAC-independent repression function. The encoded protein possesses transcriptional repression activity. Multiple alternatively spliced transcripts have been observed for this gene, although not all transcript variants have been fully described. [provided by RefSeq, Jul 2008] (NCBI Entrez Gene Database, 5926)

Link: https://ncbi.nlm.nih.gov/gene/5926
Set type: gene perturbation
Association: gene-gene associations by differential expression of gene A following perturbation of gene B
Measurement: gene expression by L1000 assay

Increased expression (241):
HSPA1A, SPINK1, CXCL8, PLAAT3, ADO, GPX2, TFF1, TOX3, MX1, TCN1, ROBO1, COL4A5, WASHC4, ANXA3, GCNT3, CLGN, PEG10, TSPAN8, RXYLT1, AKAP12, SEMA3C, DHRS2, XIC, DDX42, KLK11,
CYBA, TXLNA, LIMCH1, G0S2, CADM1, LGALS3BP, ACKR3, S100P, DLK1, CEBPA, IFI6, PLXNB2, SERPINB2, PLOD2, MAGEA3, MYO6, CTSH, NIBAN1, KYNU, TESC, S100A10, PLXNC1, HOMER3, COL9A3, KCNK3,
NT5E, BMP2, ISG15, TBC1D9, PIP5K1B, GALNT6, LGALS4, HOXC6, TENT5A, ESR1, RNASET2, ASS1, USP6NL, PDGFRL, GATA6, AGT, QPCT, JMJD6, SULT1C2, TOB1, GREM1, ARNT2, SMC1A, SLC38A1, PPIF,
CCP110, GATM, DDX21, CXCL5, PDZK1IP1, ALDH1A1, GOLGA8A, SLC75A1, DMXL2, ANO1, SCGB2A2, COL11A1, RTN2, MVP, LCN2, TGFBR3, NCAM1, CLTB, PARP12, PKD1P1, CTSA, TNFAIP3, ELANE, PCNA, HBEGF,
PKP2, MAOB, TNS3, GALNT3, BASP1, COL16A1, TXNDC9, GNA11, IRS2, CARD10, IRS1, NEBL, GAL, HEPH, OSR2, NUAK1, DMD, RNF128, VAMP8, STAG2, CFH, CA2, PDZRN3, S100A11, IL32,
PPP2R5E, GOLM1, AKR1C1, LAMA2, ZDHHC11, BCAT2, PCP4, KLK10, AGR2, VNN1, IGF2BP3, RRS1, SOBP, PLA2G4A, MATN2, SLC26A2, RIN2, DIPK1A, NRCAM, KCTD14, MXRA5, NBPF10, CHST1, GOLGA8H, AMIGO2,
SERPINB1, FGL2, CDKN1A, GALC, RABEP2, GAB2, DNAJB2, TM4SF4, ANK2, TGFA, PLIN2, PEG3, MID1, TFF2, NPM3, MGLL, LYN, RRAGC, NPTX2, EIF6, CXCL10, CHD7, MANSC1, MAPK13, ADGRG6,
CCL20, FAM13A, PIGB, FA2H, INPP4B, MYO1D, PRKCZ, TNFRSF21, SEPTIN10, BTG2, CHGB, L1CAM, PCDH9, LGR4, CX3CR1, PDPK1, PTPRD, FABP1, AZGP1, ARG1, FNDC3B, CXCL11, IL17RB, EEIG1, CRYBG3,
MX2, CPE, CLEC11A, SCG5, CDV3, TMEM106B, PIM1, GCH1, LYPD1, NCOA3, PPFIBP2, LAMA3, HSPB8, PIR, CLC, MICB, KRAS, KAT6B, HERC6, LTBP1, GUCY2C, ACAT2, STK10, PDCD4, SNAI2,
ZNF281, GULP1, DKK1, WT1, PIK3CD, ACD, CSGALNACT1, PYCARD, CD46, ENPP1, DUSP6, GCA, EPB41L3, MCM2, CHN2, ABLIM1

Decreased expression (228):
LCP1, FABP4, XPO7, RCAN1, ARPP19, SIRT3, RPA3, GABRP, CRYAB, IDO1, FGFR3, CXCL9, HOPX, CRABP2, KRT17, KRT5, KRT14, LMO3, SSBP2, EMP1, HSPB1, S100A2, ARHGEF6, PSMB8, S100A9,
KIF20A, TNC, KRT15, ID1, CLEC7A, PITX3, KRT6B, TM4SF1, CFI, ATP6V0E2, TRIP6, S100A7, KDM5D, CLU, TMEM158, ALCAM, SPTSSA, AQP1, NES, CP, TEX10, MMP7, EIF1AY, PKP1, S100A8,
AKAP7, IFITM3, KRT16, FGF13, DEFB1, HLA-B, CCL19, H1-2, AQP3, CRYBG1, BBOX1, CDC42EP3, CENPE, GNAS, CHI3L1, GUCY1B1, ENO2, PTGS2, GJA1, ADIPOQ, CD59, ALOX5AP, PLIN1, MAD2L1, SLC16A1,
KRT19, CLEC2B, SPRR1B, CLIC2, COXFA4, ACKR1, IFITM1, NRGN, SERPINF1, STOM, KRT6A, CD36, LDB2, PRDX2, SLC15A2, CTSV, NHERF1, TSPAN7, GSTO1, GLUL, TCTA, BAG3, IFI16, MMP12, MRTFB,
SPRR3, C11orf71, COPS4, HPF1, SCD5, MSMO1, RPS4Y1, SPINK5, GUCY1A1, PLPP1, ID3, VCAM1, CYP1B1, IFITM2, GIMAP6, THBD, PHLDA1, CSTA, CYBRD1, ALDH1A3, DLEU1, GET1, AP1S2, SPARCL1, PRKAR2B,
SNX10, FABP7, AGTR1, CETN2, SERPINE2, POLE2, DNASE1L3, TIMP3, LSM5, CD99, NDUFB6, RDX, TIPRL, RBX1, TPGS2, SPRR1A, APOLD1, CXCL13, TMEM50B, HACD2, MSX1, DSG3, CXADR, RNASE6, CASP2,
CPB1, ACYP1, ITGB3BP, ACAA2, CD320, METTL5, EGR1, NNMT, RBM3, PTN, NRN1, UBE2H, SDHAF3, RCN2, NPR3, SET, C3, ABCC4, TFPI, TSPAN6, ZNF124, CCNA2, GBP2, NDUFA3, SRC,
ENPP2, SOX10, NEK7, GGH, EGR2, MRPL40, SRGN, AK5, FAM162A, COPS7A, SEC23A, ACOT13, PLK1, SFTPD, GNG10, GYPC, ACP3, HSPA13, ACTB, MPZL2, LSM2, SRP9, PPP2R3C, SPARC, ID4,
HLA-DOB, OPHN1, CDH6, COMMD10, ABCA8, TRIB2, LST1, POLR2D, GPNMB, FMO2, PEA15, CMAHP, PPP1R1A, BTG3, ITGAE, BAMBI, STEAP1, PEX2, MXRA7, PTPN7, SELL, UBE2E1, VTCN1, NPY, DPYD,
BNIP3, OLFM1, KRT1
